# OR2A4

Organism: Homo sapiens
Source: Harmonizome dataset CM4AI KOLF21J CRISPRi Gene Perturbation Atlas
Set type: gene perturbation
Association: gene-gene perturbation associations by differential expression of gene A following perturbation of gene B
Measurement: gene expression by RNA-seq

olfactory receptor family 2 subfamily A member 4 (NCBI Entrez Gene Database, 79541)

Increased expression (289):
AKAP3, PDZD9, TMEM100, GJB3, KCNJ4, PAX3, SULT1A3, TRIM73, RFPL2, TRAT1, ASMT, CYP4F12, LY6G6F, DPEP1, WNT3A, GJA4, TXLNB, ZNF492, SLC26A9, RXFP1, SLC46A1, SPINK4, TMEM176A, TTC21A, UGT1A8,
PRSS41, TNNI2, SLC25A20, PTGER2, PNLDC1, EPHB3, STAP1, CLCF1, DNAH2, PCDHGA11, EBI3, MAFB, CD22, PITX2, NLRP7, NKPD1, IL18R1, SLC22A6, OR6A2, C8orf74, LONRF2, MMP21, SLC37A2, LGALS2, CPLX4,
ZAP70, TMC8, SPACA3, MYL7, RPH3A, KCNK15, P2RY4, LOC124906892, YPEL4, CD300LF, CXCL13, C20orf203, MUSTN1, CYP2C8, C1QTNF9B, ANO1, LMNTD2, FOXC1, MYL10, PRDM7, RAG2, OTOA, CIROZ, CIMIP4, REELD1,
LOC124902436, RHEX, CFAP73, LY6L, GLYATL1B, SLC49A3, JAML, MINAR2, DNAI7, SYT15, MS4A5, PTPRH, PTPRB, ACTL8, ZNF436, ATP13A5, DDX43, PVRIG, CPNE5, HHEX, ZNF99, SCARA5, SLC22A14, IFIT2, CYP2F1,
SOAT2, PRG4, GDF6, PABPC1L2B, PGLYRP1, CCR9, SPARCL1, FAM186A, C1QTNF9, TFEB, TFEC, TLR2, MEP1B, PCDHGB5, C11orf16, MAMLD1, ALDH3B1, C2CD4D, PCDHGA8, HCLS1, IFITM5, ZCCHC12, P2RX2, CATIP, EGR2,
ABTB1, MIEF2, MAP3K19, FNDC1, FNDC8, KCNK2, ABCG8, ERICH4, RGS11, CLDN34, ZDHHC11B, BTNL9, CLRN1, MUC15, ACSL6, SVOP, HLA-DQA2, ORM2, HPCA, LDLRAD2, KCNA1, CCDC78, SMPD3, TEX29, SLC17A7,
GSDMC, CFB, ITGAD, SEL1L2, CLEC4A, BCL2L15, HLA-DOB, LY96, ITGB7, CHST5, RASL11A, VWF, DLX3, NR5A1, OR4D1, UBXN10, LHX8, ITGAL, NPIPB15, PATE1, CALML6, AMER2, DUOXA1, FOXP3, EPO,
TCF21, ST18, AGBL4, CPZ, CHRFAM7A, ZMYND15, PMP2, COL22A1, TGM3, PPP1R3G, MAGEB17, CNBD1, TGM1, USP2, ARHGEF5, RND1, LRATD1, ITGB1, RNLS, NMU, CALCRL, KREMEN1, NDC80, CARHSP1, GPC6,
ADGRE2, FAM47E, MICALL2, LIG4, PCDHA4, LBHD1, CBY3, PNMA3, RIPK4, APCDD1, RMI2, ZNF582, RHOV, MAN2A2, STMP1, CAB39L, ERCC4, SENP1, MIGA1, UQCR11, ABCC8, TXNDC5, CHMP2A, CDKL5, AGAP5,
CHMP6, MARVELD2, RUNX3, TRPM2, RPS21, ZNF589, DDX41, STMN3, BTRC, HYKK, SLC12A5, DOC2B, MYBPHL, TLCD4, MALT1, HTR2C, NAE1, IPO9, CNKSR3, MYH9, UQCRFS1, ZNF674, DCLRE1B, RPS6KC1, PTGFRN,
SAMHD1, CORO2A, GAL, PAPOLG, RGMB, EPCAM, YIPF5, ATP6V0C, YY1AP1, TMEM218, PHKG2, RPL5, G3BP2, PRR3, CLK2, UBE4A, HPCAL1, TIAM1, GADD45A, IDH1, RAMP2, PADI2, TMEM147, YWHAZ, TMEM41A,
CCAR2, SPTSSB, FAAH, ASPHD2, CSTF1, ZNF155, ZIC2, TRIM3, FYCO1, MSL3, RHOJ, CLP1, MAPK3, AFMID

Decreased expression (147):
FBXL14, ALOX12, SEC14L4, ZBTB48, ARC, ARHGEF37, RIN2, AFAP1L1, TMEM17, TMEM200C, SAXO5, DNAJC12, PI15, SLC5A2, CCDC152, PITPNM2, TMEM229B, CTF1, SERPINA10, SPHK1, CR1, HIGD1B, GPR183, SGMS2, OR2AG2,
CCDC62, ZBTB47, MFNG, KLRD1, FAM24B, CCDC92, GDPGP1, GPRASP3, PCDHA13, NTF4, COX8C, ADGRD2, PRPH2, PLCL1, GPX2, ENKUR, H4C2, SCT, UNC5A, OVOL3, FAS, CLEC4C, EXD1, HFE, TMEM196,
BNC1, TBC1D10A, DNAJC30, RETSAT, MMP16, NOS1, EI24, CASC3, ZNF460, CHD3, CNTNAP3B, TK1, FAM168A, FAIM, MTHFD1, UNC93B1, ERMAP, ZNF552, TMEM175, BMP4, DCX, GLB1L2, RCE1, PCNX4, TRIM28,
SCAF11, CDK19, WIPF1, GLRA1, GABRE, CDK3, ZNF548, SLC6A11, ANKDD1B, SLC29A4, C2CD4C, CCDC106, DYNC2LI1, MICA, ABLIM2, APOL2, TMEM138, CABLES1, MRPS26, DDX19A, CLIP1, ATP10A, MAN2A1, DGAT1, HVCN1,
CSNK2A2, BTN3A2, GYPE, GOLIM4, SCN7A, NCF2, FBXL13, NDUFAF4, CHRNE, STK16, ZNF845, ZNF22, SNTB1, SKIDA1, REPS2, ZNF256, LTBP1, ZNF511, GPSM1, ZNF644, SLC16A1, HYAL2, HTRA2, RHOBTB2, EPHB6,
CORO2B, FRAS1, ATXN7L3B, ILRUN, PSMF1, COPB1, ITSN1, WRN, PYM1, VIL1, TJP1, UBR5, ZFYVE26, SRXN1, ZNF24, AGAP9, CYP4V2, ACYP2, CFAP251, AXL, LIN52, INO80D
